CPC019 PC3 6H-BRD-K91145395-10.0
Homo sapiens, Enrichr library LINCS L1000 Chem Pert

Set type: genes differentially expressed after treatment with a drug or compound
Resource: https://clue.io/

Up-regulated or higher (104):
A1CF, ACSF2, ACTG1, ADARB1, ADH5, ADRA2A, AGO2, ANP32A, APOE, AQP1, ARHGAP19, ARHGAP22, ARHGEF15, ARHGEF3, ARID5B, ASRGL1, ATF1, ATP11A, ATP1A1, ATP6V1E1, ATXN10, ATXN2L, B4GALT4, BCL10, BCR,
BICD2, BTF3P11, CA4, CALU, CCND1, CCR9, CD244, CDC14A, CDC25B, CDH3, CDHR1, CEP72, CEP76, CLDN7, CLEC16A, CLEC4A, CLN8, CORIN, CPD, CROCC, CST8, CTF1, DHRS7, DPT, DYNC2LI1,
EHD1, EIF4E, EMC7, ENTREP3, EPB41L3, EPOR, ERLIN1, ESR1, EZH2, FBXO9, FLJ42627, FOXC2, FSTL3, GRID2, GRIK1, GTF2H2B, HDAC6, HEY1, HLF, HNRNPH3, HSD17B11, IKZF1, IL27RA, IL4R, ITM2B,
JPT2, KCNJ1, KCNJ3, KIF18B, KRT10, KRT12, LDB3, LEPR, LMO4, MAIP1, MFNG, NEU2, NFATC3, NOS3, NPHP4, OR2B2, PAX4, PHKB, PLCE1, RAD51C, RAP1GAP, SLC27A3, SMC1A, SYK, TAF1D,
TP53BP1, TRAPPC3, VAV3, ZNF821

Down-regulated or lower (46):
- ABHD6 (abhydrolase domain containing 6, acylglycerol lipase)
- ADK (adenosine kinase)
- AOAH (acyloxyacyl hydrolase)
- API5 (apoptosis inhibitor 5)
- ARID3B (AT-rich interaction domain 3B)
- ATP6V1C1 (ATPase H+ transporting V1 subunit C1)
- ATP7A (ATPase copper transporting alpha)
- BAZ2A (bromodomain adjacent to zinc finger domain 2A)
- CACNB2 (calcium voltage-gated channel auxiliary subunit beta 2)
- CAPNS1 (calpain small subunit 1)
- CDC14B (cell division cycle 14B)
- CFAP68 (cilia and flagella associated protein 68)
- CLN5 (CLN5 lysosomal BMP synthase)
- CLU (clusterin)
- COL10A1 (collagen type X alpha 1 chain)
- COL4A1 (collagen type IV alpha 1 chain)
- COPB2 (coat protein complex I subunit beta 2)
- CREBL2 (cAMP responsive element binding protein like 2)
- CTSE (cathepsin E)
- CTTN (cortactin)
- CYP2C9 (cytochrome P450 family 2 subfamily C member 9)
- DDX3X (DEAD-box helicase 3 X-linked)
- DPF2 (double PHD fingers 2)
- ENSA (endosulfine alpha)
- FGA (fibrinogen alpha chain)
- GFPT1 (glutamine--fructose-6-phosphate transaminase 1)
- H3C11 (H3 clustered histone 11)
- HTR3A (5-hydroxytryptamine receptor 3A)
- HUNK (hormonally up-regulated Neu-associated kinase)
- HUS1 (HUS1 checkpoint clamp component)
- IL16 (interleukin 16)
- JMJD7 (jumonji domain containing 7)
- KCNA2 (potassium voltage-gated channel subfamily A member 2)
- KRT31 (keratin 31)
- MAPKAPK2 (MAPK activated protein kinase 2)
- MMP1 (matrix metallopeptidase 1)
- NR1H2 (nuclear receptor subfamily 1 group H member 2)
- OLFML2B (olfactomedin like 2B)
- PPP2R5D (protein phosphatase 2 regulatory subunit B'delta)
- RPL39L (ribosomal protein L39 like)
- TBC1D16 (TBC1 domain family member 16)
- TEX41 (testis expressed 41)
- XPO7 (exportin 7)
- ZC2HC1C (zinc finger C2HC-type containing 1C)
- ZNF787 (zinc finger protein 787)
- ZNHIT3 (zinc finger HIT-type containing 3)
